GSE166004_7_v_0_pld1_mouse
Mus musculus (genes given as human orthologs), Harmonizome dataset RummaGEO Gene Perturbation Signatures

wt 12w bladder strain c57bl/6 wild type bbn 12 weeks vs pld1 pre bladder strain c57bl/6 knockout none (RummaGEO, )

Study: GSE166004
Link: https://rummageo.com/term-search?q=GSE166004
Set type: gene perturbation
Association: gene-gene perturbation associations by differential expression of genes across RNA-seq samples from NCBI GEO
Measurement: gene expression by RNA-seq

Increased expression (241):
AAK1, ABCC5, ACKR4, ACTL10, ACTR8, ADAMTS17, AFM, AICDA, AKAP14, ALDH6A1, ALG13, ANGPTL1, ANK3, ANKFN1, ANKRD16, ANKRD61, ARHGAP26, ARID3C, ATP2B3, ATP2C1, ATP8A2, BBIP1, BCAS3, BCAT1, BIRC7,
BMP3, BTBD9, C1orf146, C20orf173, C22orf23, CABP7, CACFD1, CACNA1B, CALY, CATSPERQ, CCDC15, CCR9, CDH12, CDH22, CELA1, CERCAM, CFAP91, CHD6, CIRBP, CLDN8, CNNM1, CNTN3, COL4A4, COL9A2, CPN2,
CREB3L2, CRTC1, CRX, CTNNAL1, CTNND2, CUX2, CYP4X1, DEPP1, DHTKD1, DMGDH, DNAH11, DNAH17, DOCK8, DYNC2H1, EDAR, ELP4, ENTREP2, ERBB4, ERC2, ESR2, EXOC6B, FAR2, FGF17, FGF5, FNDC11,
FRY, GABBR1, GABRA1, GABRA2, GABRE, GGA2, GJD4, GNG14, GPAM, GRIN1, GRIN2A, GRK4, GSDME, GSE1, H2AP, HES5, HEXD, HOXC5, HOXC8, HTR4, HUNK, IGDCC3, IGDCC4, IL31RA, INSYN2A,
IQSEC1, ITPR1, JAKMIP2, JARID2, KCNB2, KCNMB2, KERA, KIAA0825, KIAA1328, KIDINS220, KL, KRT26, KSR2, LANCL3, LBX1, LDHB, LDLRAD2, LENEP, LMAN1L, LMF1, LMX1A, LMX1B, LONRF2, LSS, LUC7L2,
MAG, MAP3K13, MCMDC2, MDM4, MED12L, MTERF3, MTSS1, MUC2, MUC6, N4BP2, NAALADL2, NBEAL1, NCKAP5, NEDD4L, NKTR, NLK, NOG, NXPE3, OGT, OMG, OPCML, OPRD1, OR2H2, OR4Q3, OR6P1,
OR7C2, OSBPL6, OSCAR, OXCT2, PABPN1L, PCBP3, PCDH8, PCSK4, PDE6H, PDIA2, PHYKPL, PI4KA, PKHD1, PLAG1, PLCE1, PLEKHA6, PLPP4, PLPPR5, PM20D1, PNISR, PRKDC, PRKN, PRSS35, PSTK, PTCRA,
PTPRK, RALGPS2, RFX4, RGS11, RGS9, RHO, RNASE12, RNF133, RNF212, RRH, RTL1, RUFY3, RUFY4, SAMD15, SCAI, SCFD2, SCUBE2, SDR42E2, SFPQ, SIRT4, SIRT5, SLC12A3, SLC12A8, SLC16A12, SLC22A17,
SLC9A8, SMCO1, SMTNL2, SND1, SNTB1, SNX29, SPACA6, STPG4, STRBP, STX16, SYT14, SZT2, TANGO2, TBC1D16, TBC1D9, TDRD5, TGFBR3L, THRB, TMEM254, TMEM72, TREH, TRIML1, TTC14, UBTFL1, UCHL1,
UNC13C, USH2A, UST, VPS13B, VTI1A, VWA5B1, VWA8, WDR97, WEE2, WWOX, XRCC3, ZNF23, ZNF488, ZNF641, ZNF644, ZNF827

Decreased expression (678):
ACP5 SQOR H3C13 MINPP1 TFG CHIT1 JPT2 STIL PPP2CA ABCC8 PTPN18 GPR27 RNASEH2C MKI67 TMEM259 CCNB1 SKA1 RUVBL2 PTPN22 KCTD5 GCNT4 TSSC4 WFDC8 SMIM15 VOPP1
SPRR1B RRM1 STOML2 TOR3A SH3BGRL3 NUDT3 ZFP36L2 DNAJC9 TGFB1 WNT7A HMMR ADD2 SEMA4D SPINK5 PAPOLA CD53 ACOT9 DCK RIPK3 GPD2 MIS18BP1 CEP55 RFK KRT6B ULBP1
UBE2L6 GNA13 ATP5ME RNF169 TOP2A GOLGA7 PLK2 PLBD2 TTK DSC3 CAPG HMOX2 HNRNPL KIF22 CD24 CPSF2 ACOT11 MAL2 SP3 USP39 TNIP1 MPRIP NDUFA10 TPX2 NCAPD2
LYPD2 CXCL16 RHOG TMEM222 HDDC2 CAMK4 PHLDA3 RSAD2 PSMC3 PRPS2 PGPEP1 NDE1 AP2M1 DRG2 WDR74 NFKB1 SNX4 PSME1 RNPS1 PIK3CB BABAM1 MYD88 MMP7 KRT14 MCM10
GPS1 NEK2 SP100 CMTM6 FANCI PSTPIP1 MAN2B2 SF3A1 MBOAT7 PRMT5 SVBP H3C1 MAD2L1 EMP1 GCH1 ARPIN ZNRD2 RRP1 CCDC71 SNX2 ATG9B TGM1 CDCA8 STAT6 CELSR1
PAX2 SFTPD RNASEK CENPF FGD6 SF3A2 HPS6 NUDT4 CLIP4 PARP9 CTDP1 HIGD2A IRF9 LEPROTL1 ISYNA1 SYT4 ALG3 ARL14 TNFRSF1A RHOA SMC2 ABCB1 RTN3 TRIM8 ARL8B
CEP85 IFNGR1 KARS1 NAGLU DDIAS GPR15 SMNDC1 FCHO1 DUT RAD21 PSMA3 ASPM SMOX NUF2 ACSL4 KCNU1 API5 AIM2 SAMD9L NAB1 RTP4 CAMK2B CDCA4 LPCAT2 ALG8
NACC1 ANKRD50 CDO1 HROB BOP1 NCAPG2 TRIB1 ERI1 DNASE1L1 TAF12 PINLYP PROCR CAPZA1 UBQLN2 AP3S1 GTF2F1 IL1RN MMP13 NUPR1 STRIP1 RTKN SNX1 SEC14L2 PMAIP1 HOXB9
PTP4A2 ELK3 B2M CD14 ECT2 EDF1 SLITRK6 SRXN1 ANXA2 CLN5 PALMD GARS1 ATP5PO CLDN3 MYB PRKX KIF18B CENPA TRIM59 PPM1D MAP1LC3A FGFBP1 TIPIN TMEM71 SSRP1
PTGES3 UPP1 MED6 SUPT16H TBCB SLC6A8 PLS3 PRR7 KCMF1 DYNC1LI1 TSEN34 SCRT2 CLIC1 RGS10 RSL24D1 MELK STUB1 MOB1A TAGLN2 CARD10 RAB8A GBX2 PADI2 IL12B CENPE
RBM17 KCNE3 ADAM8 ASPA LYAR MRPS24 IQGAP3 DDA1 UBA1 LMNB1 ANXA10 STX7 LGALS3BP CAPNS1 TEDC1 SZRD1 TAP1 KIF20A RAB31 ABO METRNL GADD45B TXNDC12 WNT10A STK11
EPGN DUSP5 RFC4 ANLN CKS1B PPM1G ZSWIM1 SLC12A2 TAX1BP3 ARPC1B MCM6 SMIM33 CBY1 NCAPH C9orf40 YWHAB SGO2 CNBD2 WDFY1 CDK1 MALL CPPED1 TAPBP NUDC CCNB2
E2F4 PTPN9 HELZ2 ACTR3 IDO1 RAD51 S100A9 SAV1 DNPEP NUP37 ACSBG1 TUSC1 IER3 CEMIP2 AURKA B4GALNT1 ERCC6L TLE5 PSENEN TACC3 XDH PUF60 MIDN ZMAT2 STIP1
BIRC2 HM13 AKT1S1 ACAN FOXP4 ATP6AP1 SLC25A30 GGTA1 RBL1 PGLYRP4 RRM2 ADNP2 TRIB2 HBEGF DNAJC8 GPX1 PA2G4 PPP2R2C RP1 PHLDA1 EXOSC9 MRPS7 BST2 ELOVL5 IGFBP3
TUBB NDUFA13 RANBP1 FOS PTPRN2 MOV10 SULT2B1 SF3B5 GAPDH PSTPIP2 NLRX1 BUB1B LRP10 COXFA4L3 GPR55 CTTNBP2NL CRNN E2F8 FDX2 PMEPA1 ARL4C CRISP1 ACOD1 CCR7 TFE3
KRT16 EPHX3 IQGAP1 GDA ZNF217 TRAPPC2L GRN UBE2M PARK7 PTK7 PSMB9 LTA4H HNRNPUL1 NCLN SGTB RCC1 CPT2 ZC3H10 MYO3A NCKIPSD PIN4 LMNA FXYD1 PHGR1 PARP14
SYNGR2 CALM1 SLC40A1 RUVBL1 NAXE ICAM1 WARS1 LTF MAN2B1 SDCBP PTTG1 KPNA2 PRELID3B SRGN EDEM1 RNF40 RNF187 PLAUR B4GALT1 MARCHF5 DDOST KAT7 FURIN SNRPA NANS
ETS1 TFF1 CKS2 PLD3 CDC20 ANKK1 RBM8A RPP25L ST6GAL1 PRR11 CTSC RAP2B HMGCLL1 PLK1 ARHGDIA CCNA2 FES CCNG2 SGPP1 NRG1 GRK2 SSBP4 ODC1 ELL2 CDK2AP1
CD164 TNFRSF9 KLHDC3 MRPL50 CCDC22 LAMP1 RELA SPPL2B MASTL MFGE8 QRICH1 NFKBIB ADGRF1 SNAI2 CYFIP1 TMEM9B ZC3HAV1 CFL1 TREX1 SF3B4 SDHB VSIG1 IFIH1 IL13RA1 PUS3
PRC1 NKIRAS2 COL7A1 KCTD11 HASPIN HMGA2 MRPL38 CNFN SPP1 CDCA5 POLRMT GOSR2 AP2A1 IL18RAP TSPO SHISA5 SPATS2 AURKB TINAG UBLCP1 SOX21 APOBEC1 PTPRH DPM2 NMI
RPRM BMI1 APCDD1 EIF4A3 MLKL DTX3L USP1 LGALS9 CDC42 CTSB ZFP36L1 PTBP1 CSNK1G2 SARAF FBXO46 CDH3 BEX3 CD80 MOSPD3 CCNF MAPK3 TNFAIP1 HARS1 PRXL2A BCL6
TMEM229B MED31 RDH10 RAB44 BARX2 XPO1 MAK16 CIDEB LY6E CCDC34 NEURL3 NOS1 FETUB TAP2 RAB32 IL1B DSN1 GDF3 EIF4E TLR4 RAD51AP1 NCAPG NUB1 MRPS21 NRXN1
DBF4 TRIM2 PLAT CA12 COL17A1 PADI3 UBE2C MOCOS STIM2 WDR36 KNSTRN SMO SNX3 ANP32B PARP12 TRIM40 RAC1 PDAP1 MRPL42 MCM3 SMC4 ANXA1 FAM3B SH3TC1 H1-2
GPRC5A RBM42 FUCA1 PPP2R1A KIF20B KIF11 RACGAP1 PBK GIT1 JUN CALR MIF MGAT4B B3GNT3 PLP2 RAB1B ECE1 GNB2 PCLAF XAF1 ACSM3 MAB21L4 RAB5C PSMB10 GUSB
DHX58 PSMC1 CYB561A3 LRRC26 PKP1 DAXX UHRF1 AIMP2 CD151 H2AC4 MTPN GATAD1 FAM111A H2AX STING1 CCDC124 DDX1 CWH43 SPDL1 MDH2 RASSF9 DNTTIP2 TSPAN1 ACTG1 RNF19B
IFNGR2 ABCG1 SBNO2 GSTK1 ORAI2 CMPK2 STRA6 SERPINB10 FOXM1 GPR137B CLTB PDLIM1 KRT17 CDK5RAP1 POLR2B OLFM4 EGR4 FYRD1 SNX5 LIMD2 MIP SEPHS2 SERPINB11 STAT2 ITGAX
CDKN1A PPP5C CKAP2L ABI1 HDGF KRT6A BUB1 PARP11 CDC5L CHD4 DUSP6 UBTD1 HCFC1R1 PLCG2 PITPNA RAP2C MVP KIF15 UBA7 CADM4 AP2S1 IER5 KIF4A PKP4 BAK1
FHL3 NUSAP1 MAGEE2
